Organism: Homo sapiens
Source: Enrichr library L1000 Kinase and GPCR Perturbations
Set type: genes differentially expressed after knockdown, knockout, mutation or overexpression of the named gene
Resource: https://clue.io/

Up-regulated or higher (300):
ABHD18, ACTA2, ACTL7B, ADAM3A, ADCYAP1R1, ADGB, ADGRB1, ADRA1A, AKAP4, ANKS1B, ANP32CP, AOPEP, APBB3, APOBEC3F, ARAP1, ARSD, ASMT, ATP1B4, ATP2B3, AVPR1B, BCL2, BCL2L10, BUB1B, C5AR2, CACNA1B,
CACNA1G, CADM4, CARF, CDK16, CEP152, CEP43, CFLAR, CHRNA2, CLEC16A, CNNM1, CPEB3, CRH, CRHR2, CRX, CRYGC, CT62, CTBP2, CYLC1, CYLC2, DALRD3, DAPK1, DBH, DBP, DCAF4, DCAKD,
DDO, DDX25, DDX51, DIAPH2, DMP1, DNAAF11, DOCK5, DUSP8, DUX4L8, DYM, DYNC2I1, DYRK1B, ELSPBP1, EPCIP, ETV3, EXOC7, EXT1, F2RL3, FAM182B, FAM66D, FBXO24, FBXO9, FCHSD2, FGD1, FGF8,
FIRRM, FNDC8, FPGT, FRMD4B, FRS3, FUBP1, FUT9, GAL, GAS8-AS1, GCKR, GFOD2, GNL3LP1, GP5, GPR32, GPR37L1, GPR85, GPS2, GRIK2, GRIK4, GSTT4, H2BC11, HEMK1, HERC2P3, HES2, HIF3A,
HLA-DRB4, HMGCR, HOXA10, HOXD12, HOXD13, HOXD9, HTR1A, HUNK, HUWE1, HYAL4, IFITM1, IL16, INSIG1, ITFG2, IZUMO4, KANK2, KCNB2, KCNQ4, KDM4D, KIAA0087, KNL1, KPTN, KRT19P2, KRT36, KRTAP2-4,
L3MBTL1, LAMA2, LDHAL6B, LINC00260, LINC00474, LINC00837, LINC03124, LOC100286895, LOC100507284, LOC202181, LOC400084, LOC646934, LRRC37A3, LRRFIP2, LYN, MACO1, MAP3K13, MATN4, MBD1, MCAM, MCF2L-AS1, MCPH1, MED14, METTL25B, MINDY2,
MLL4, MOCS3, MOK, MPC2, MROH9, MRPS11, MRTFA, MSH3, MTNAP1, MYCNOS, MYEF2, MYL7, MYO7A, MZF1, NCKIPSD, NDUFA3, NECTIN1, NEU2, NIN, NME5, NOD1, NUP43, OBSL1, OGT, OPRM1,
OR3A2, OSBPL7, OTUD7B, P3H4, PAOX, PCYT2, PDCD5, PDCD6, PDX1, PGK2, PIM2, PKN2, PLP1, PNKP, POM121, PPIAL4A, PPP1R2C, PPP2R5A, PRB4, PRICKLE3, PRM1, PSG4, PSG7, PTPN21, PTPRD,
PURG, RAB2A, RAB40A, RAB40AL, RAB6A, RAD52, RBMS2, RBMXL2, RECK, RECQL5, REPS1, RFXAP, RGL2, RGN, RIMS1, RNF141, RNF34, RNFT1, ROCK1, RPL10, RPL12, RPL23AP53, RPS27, RS1, RSU1,
RXRG, SBNO1, SCAND2P, SCARB1, SHCBP1L, SIGLEC8, SIPA1L1, SIRT5, SLC18A3, SLC20A2, SLC24A1, SLC35A1, SNAPC3, SNRK, SORBS3, SPACA9, SPDEF, SPICE1, SPIDR, SPOUT1, SRC, SRSF5, SSUH2, ST20, STMN3,
SUPT7L, TAFAZZIN, TAOK2, TAPBP, TBC1D22B, TCL6, TET3, THTPA, TIGD6, TINAGL1, TLX2, TMEM186, TMEM212, TMEM97, TMOD2, TNNT3, TPP2, TRBV10-2, TRGV5, TRMT44, TTC31, TTTY2, TUBA8, TUBB4A, TUBGCP3,
TYW2, UBQLN3, USP11, USP7, VCAN, VEZT, VHL, VPS53, VWA7, WARS2, WNT8B, ZFY, ZMYND8, ZNF205-AS1, ZNF286A, ZNF440, ZNF493, ZNF613, ZNF682, ZNF75D, ZNF814, ZNF862, ZNRF4, ZSCAN31, ZSWIM1

Down-regulated or lower (300):
PTGER1 TRPC3 ZBTB7A RASA3 DPYSL4 SEC14L3 IL12RB1 ADAM18 NDOR1 KCNK10 CD6 FANCC CCDC134 GPR35 SEMA4C KCNJ14 ARHGAP6 PSMD13 TNFRSF9 ZNF280D CLDN11 WDR62 IQSEC3 PUF60 IQCC
SELL GJA9 USB1 STMN1 PYGO1 PDIA6 RPS6 RAI14 PSORS1C1 CNTNAP3B B3GNT4 SRSF10 RIT2 TMCO1 SUZ12 IMMT MC5R CSF1 CACYBP MTMR10 OSBPL3 MBD3 BCL7A PRY LRRC75B
OR1D2 NMBR KCNK13 CCDC68 CALML4 SEC14L5 PRDM1 LHX5 ZBP1 IL36R FGF18 BEAN1 DRD3 C22orf46P CDC20 DYNC1LI2 CNR1 SPSB1 IL22 FOXN1 RGSL1 FHL3 FEZ2 B3GALT1 IL26
ZNF574 MYO10 MED31 SBF1 RIF1 ZIC4 NHERF4 KRT23 CRKL GADD45GIP1 MPP3 MTNR1A SLC25A30 TSHZ2 PDCD1LG2 PLEKHH3 NCAPH2 BFSP1 IDS SAGE1 CBX8 LGALS4 ZBTB39 FBXO41 SH3TC2
AP4S1 KRT37 CHRNB1 KRT76 GCM1 RECQL4 ZFTRAF1 SIGLEC7 USH1C RPL9 SARS1 CCR6 BCKDHA CENPM H3C1 GLG1 MC3R SLC22A14 FGFR1 IL36A STEAP3 ODAD2 GOLT1B DNAJC8 CSF3
HEATR3 SND1-IT1 LHPP DAO ZNF236 SPIN2A RPAP3 KPLCE TUBAL3 ZNF76 PDE1C HOXA7 PDE7B TFAP4 GPR63 SOX21 SFMBT1 GNRH2 MAP3K20 TYMS ARL4D HAUS2 OR6A2 RORB TBC1D22A
CLN6 SIRT6 GRB10 HIPK3 SRPX2 SAP130 ZNF365 ABCB8 RFX3 TMF1 AQP2 PRPS1L1 THAP4 TMEM59L KRT33B NUP54 CAMTA1 SCNN1D TREX2 ZNF35 SLC30A3 C1orf50 LIMK1 CDC45 ENDOU
HCFC1 NRF1 CCDC93 NPHP4 AIRIM CNNM2 GPR31 HTR1D CCND1 SHBG EPHA5 GP9 RABL3 ARR3 EEF1G DDIT3 CTSE CD226 HMGCL DDR1-DT HABP4 ADRB3 TMC7 JUN DOK3
CD28 KSR1 ZFP37 TP53TG1 ARHGDIG FNBP4 ARHGEF16 IRAK4 HECW1 NRP2 ELK4 ERAP1 BFSP2 GMEB1 LCK ELL2 TFEB SLC7A5 CNTN2 TRMU RAB28 ZNF79 CHRNB3 TREH TSPY1
CKLF NRP1 KDM7A IL7 ATOH1 ARMC8 DMWD MAP3K5 CYP4F2 PRPSAP2 LMO1 ECE1 SLC30A4 NPHS1 SLC7A4 MAP3K19 KCNQ1 DAD1 GPR50 CARD9 ABRAXAS2 DOHH DRC4 ABCF3 TIMELESS
BMP8A EFNB1 ZNF16 CSN3 GDF15 CCDC7 RRP15 RPL35 WNT16 TRAV8-3 PHLDB1 RLN2 NOTCH2NLA KCNJ4 PAX9 EPHB2 ACVR1B TOP3A LONRF3 ACRV1 POLR3F DNAJA3 LGI2 BDKRB2 MYO7B
MRPS18C SLC24A2 HNRNPA3P1 KLHL28 ART1 OR12D2 MED8 TRIM62 PRKCG ANKMY1 LFNG SEC22A TRIM10 DIO2 CRADD RNPEPL1 IL3 NAALADL1 PANK2 RHD ABCB9 OR11A1 CEP162 ZSCAN12 SNED1

Gene list: VRK3 knockdown 96h HCC515
